Organism: Homo sapiens
Source: Enrichr library LINCS L1000 CRISPR KO Consensus Sigs
Set type: genes differentially expressed after knockdown, knockout, mutation or overexpression of the named gene
Resource: https://maayanlab.cloud/sigcom-lincs/#/Download

Up-regulated or higher (245):
ACAT2, ACSS3, ADD3, ADGRE1, ADH5, ADPRM, AIDA, AK4, ALB, ALDH2, ALDH3A2, ALDH3B2, ALOX5AP, ANG, ANO10, ANXA1, AP1S1, APEX1, ARHGAP15, ARL3, ARPC5, ARPP19, ASH2L, ATG5, ATP5F1C,
ATRAID, AURKB, B3GNT2, B4GALT6, BBOX1, BCL2A1, BMP4, C1QBP, CCNA2, CCNG1, CD200, CD40, CD48, CD59, CD9, CDC123, CDC42, CEMIP, CETN2, CFI, CGRRF1, CLDND1, CLNS1A, CLTB, COMMD10,
COX6B1, COX7A2L, CRIP1, CSGALNACT1, CSTA, CTSZ, CXCL12, CXCL8, CYB5R4, CYTIP, DAZAP2, DCK, DCXR, DEFB1, DHRS2, DHRS3, DHTKD1, DLST, DMAC2L, DOK5, DRC9, DUOX2, DYRK4, EAPP, ELAVL1,
ERAP2, ESD, EVI2A, EXOC5, F2RL1, FABP7, FAM162A, FAR2, FDX1, GASK1B, GATM, GCA, GDI2, GEMIN2, GLIPR1, GLOD4, GNAI3, GPN1, GPR65, GSTO1, GTPBP8, GYPC, HAUS4, HLA-DRB1, HOXB7,
HSD11B2, HSPD1, ICAM3, ID3, IFT52, IGFBP2, IGFBP5, IKBKE, IL1R2, IL2RG, INHBA, ISG20, ITGAE, JPT1, KRCC1, KRT19, LCP1, LIPA, LRRN3, LTA4H, LTB, LTF, LY6D, LY96, MAGEA12,
MAGEA3, MAGEA6, MAL, MAMLD1, MAT2B, MDFIC, ME2, MED28, MICA, MKKS, MMD, MMP8, MOCS2, MOXD1, MRPL15, MRPL39, MRPL40, MT1E, MT1X, NDN, NDP, NDUFB5, NEBL, NHERF1, NIPSNAP1,
NQO1, NREP, NRN1, NUDT21, NUP37, NUSAP1, OLFM4, OLFML3, OXA1L, OXSM, PCOLCE2, PDE4B, PDE6D, PEX2, PGAM1, PHB2, PHLDA1, PHYH, PITX1, PLAC8, PLP1, PLPBP, PLS3, POLR2I, POSTN,
PRDX3, PRKCA, PSMA6, PSMB3, PSMD10, PTX3, RBP1, RCAN1, RCN2, REEP5, RGS10, RGS4, RHOB, RHOH, RIOX2, RMDN1, RNF14, RPA2, RPA3, RRS1, RSL24D1, RUBCNL, S100A10, S100A7, S100B,
SCAMP1, SDF2, SELENOT, SELL, SET, SGCB, SINHCAF, SKP1, SLC35A5, SLC7A7, SMAD1, SNX11, SPINK4, SPINT2, SRSF1, SSR1, STAR, STEAP1, STN1, SULF1, SULT1B1, TACSTD2, TCEAL2, TFDP2, THBS2,
TLR4, TMEM14B, TMEM230, TMEM38B, TP53I3, TPD52L1, TPM4, TREM1, TSPAN6, UGP2, VDAC2, VSNL1, WASHC4, WFDC2, YIPF5, YWHAZ, ZDHHC6, ZFAND1, ZNF232, ZNF32

Down-regulated or lower (245):
ABCA2, ABCA3, ABCC10, ABCC4, ABCC5, ACADVL, ADARB1, ADCY9, ADGRF5, AGR2, AGRN, AHNAK2, AHR, AKAP8, AKAP8L, AKR1B1, AKR1C1, AKR1C2, AMIGO2, ANKS1A, AP3D1, APLP2, APOD, AQP1, ASRGL1,
ATP1B1, ATP2A2, AZGP1, BAD, BASP1, BCAM, BRD4, C3, C4BPA, CACNA1D, CACNA2D2, CCL5, CD320, CEACAM6, CEBPA, CFB, CLU, COG7, COL15A1, CPA3, CREBBP, CRIM1, CSNK1G2, CTBP1, CTSD,
CUX1, CX3CR1, CXCL14, DCLK1, DDAH1, DEGS1, DGKZ, DLC1, DNAJA3, DNAJC2, DNMT1, DOCK9, DPP4, DPT, DROSHA, DST, DUSP5, DUSP6, DUSP7, DVL1, EHBP1L1, EHD3, EIF4G3, ELAC2, EML3,
ENTPD4, FABP4, FADS2, FAM13A, FBLN2, FBXW12, FGFR3, FKBP11, FOXD1, FOXJ3, FTH1, GADD45A, GAREM1, GGTLC1, GNA11, GTF3C1, GUSB, HAUS3, HECTD4, HIVEP1, HMGCS1, HOPX, HSPA1A, HSPB8, IDO1,
IFI6, IGF2R, IRAK1, IRS2, ITIH5, ITPR3, JMJD1C, KANK1, KANK2, KBTBD11, KCND3, KCNK3, KCTD12, KIAA0930, KLC1, KLHDC10, LAMA5, LAMB1, LAMP1, LPCAT1, LTBP3, LY6E, MAP7, MBP, MELK,
MET, MGLL, MGRN1, MICAL1, MICALL2, MITF, MMP1, MTCL1, MYC, MYO10, MYO6, NEFH, NFATC3, NOTCH1, NOTCH2NLA, NPY1R, NRIP3, NUAK1, NXN, OAS3, OFD1, OTUD4, P4HTM, PARP12, PCDH17,
PDE10A, PDGFD, PDPK1, PHACTR2, PIEZO1, PIKFYVE, PILRB, PLCB3, PLD3, PLXNA1, PLXNA2, PLXNB2, PLXND1, PPL, PRKCZ, PRKD2, PROM1, PRRC2C, PRSS8, PTCH1, PTK2, PTP4A3, PTPN13, PTPN3, PTPRN2,
PXDC1, RABEP2, RBBP6, RBM26, RCOR1, REEP1, RET, RGS5, RND3, RNPS1, RTN2, SCGB1D2, SCGB2A1, SCRIB, SCUBE2, SEMA3F, SEZ6L2, SIDT2, SIK1, SLC20A1, SLC29A1, SLC4A2, SMC1A, SPARCL1, SPINK2,
SPON2, SPRY1, SPRY4, SRPK1, STEAP3, STK25, STK39, STXBP2, SUGP2, SYNE1, SYNGR3, TAP1, TBC1D8, TGFBI, TGM2, TIMP1, TIMP3, TLE1, TLE2, TMEM259, TMEM41B, TNS3, TOX3, TPSAB1, TPSB2,
TRIM14, TRIO, TSPAN12, TSPAN13, TSPAN9, TTC39A, TUFT1, UBR4, UPK1B, VAMP1, VPS13A, VWF, WDR7, WWP2, XK, ZBTB20, ZBTB7A, ZCCHC2, ZNF512B, ZZEF1

Gene set: INPP5F
